# Bendamustine_HepG2/C3A

Organism: Homo sapiens
Source: Harmonizome dataset Tahoe Therapeutics Tahoe 100M Perturbation Atlas
Set type: drug perturbation
Association: gene-drug perturbation associations by differential expression of gene following drug perturbation
Measurement: gene expression by RNA-seq

Bendamustine perturbation in HepG2/C3A cell line (Tahoe Therapeutics)

Increased expression (100):
- APOB (apolipoprotein B)
- SERPINA1 (serpin family A member 1)
- SERPINA3 (serpin family A member 3)
- FN1 (fibronectin 1)
- DSPP (dentin sialophosphoprotein)
- APOA2 (apolipoprotein A2)
- SERPINE1 (serpin family E member 1)
- FBF1 (Fas binding factor 1)
- TPT1 (tumor protein, translationally-controlled 1)
- NKD1 (NKD inhibitor of Wnt signaling pathway 1)
- GPC3 (glypican 3)
- A2M (alpha-2-macroglobulin)
- ERRFI1 (ERBB receptor feedback inhibitor 1)
- GAPDH (glyceraldehyde-3-phosphate dehydrogenase)
- C3 (complement C3)
- TM4SF1 (transmembrane 4 L six family member 1)
- GPAM (glycerol-3-phosphate acyltransferase, mitochondrial)
- ACSL4 (acyl-CoA synthetase long chain family member 4)
- ITPR2 (inositol 1,4,5-trisphosphate receptor type 2)
- TRIM26 (tripartite motif containing 26)
- HSP90B1 (heat shock protein 90 beta family member 1)
- ITGA2 (integrin subunit alpha 2)
- PABPC1 (poly(A) binding protein cytoplasmic 1)
- SLC6A14 (solute carrier family 6 member 14)
- ELL2 (elongation factor for RNA polymerase II 2)
- MAP4K4 (mitogen-activated protein kinase kinase kinase kinase 4)
- ENO1 (enolase 1)
- RPS23 (ribosomal protein S23)
- CFB (complement factor B)
- MAN1A1 (mannosidase alpha class 1A member 1)
- ARHGAP9 (Rho GTPase activating protein 9)
- UBC (ubiquitin C)
- LRMDA (leucine rich melanocyte differentiation associated)
- IGFBP1 (insulin like growth factor binding protein 1)
- PEG3 (paternally expressed 3)
- LRRTM4 (leucine rich repeat transmembrane neuronal 4)
- VPS54 (VPS54 subunit of GARP complex)
- ROBO1 (roundabout guidance receptor 1)
- ATP1A4 (ATPase Na+/K+ transporting subunit alpha 4)
- ASAP2 (ArfGAP with SH3 domain, ankyrin repeat and PH domain 2)
- RPLP0 (ribosomal protein lateral stalk subunit P0)
- DSCAM (DS cell adhesion molecule)
- MATR3 (matrin 3)
- SPATS2L (spermatogenesis associated serine rich 2 like)
- RPS27A (ribosomal protein S27a)
- EML4 (EMAP like 4)
- HLF (HLF transcription factor, PAR bZIP family member)
- ARHGEF12 (Rho guanine nucleotide exchange factor 12)
- SLC38A2 (solute carrier family 38 member 2)
- CTSB (cathepsin B)
- GCC2 (GRIP and coiled-coil domain containing 2)
- SOD2 (superoxide dismutase 2)
- OSMR (oncostatin M receptor)
- AHR (aryl hydrocarbon receptor)
- FNDC3B (fibronectin type III domain containing 3B)
- ARHGAP5 (Rho GTPase activating protein 5)
- LIMS1 (LIM zinc finger domain containing 1)
- SPTBN1 (spectrin beta, non-erythrocytic 1)
- ATP1B1 (ATPase Na+/K+ transporting subunit beta 1)
- HS2ST1 (heparan sulfate 2-O-sulfotransferase 1)
- IFNGR1 (interferon gamma receptor 1)
- RALGAPA2 (Ral GTPase activating protein catalytic subunit alpha 2)
- YWHAE (tyrosine 3-monooxygenase/tryptophan 5-monooxygenase activation protein epsilon)
- MBNL3 (muscleblind like splicing regulator 3)
- ITGAV (integrin subunit alpha V)
- DSTN (destrin, actin depolymerizing factor)
- TPM4 (tropomyosin 4)
- SVIL (supervillin)
- RPL31 (ribosomal protein L31)
- JMJD1C (jumonji domain containing 1C)
- ITGA1 (integrin subunit alpha 1)
- SOS1 (SOS Ras/Rac guanine nucleotide exchange factor 1)
- TF (transferrin)
- FOXO1 (forkhead box O1)
- ABCA1 (ATP binding cassette subfamily A member 1)
- CENPF (centromere protein F)
- RPL28 (ribosomal protein L28)
- PLAC8 (placenta associated 8)
- ACSS3 (acyl-CoA synthetase short chain family member 3)
- RPS24 (ribosomal protein S24)
- BPTF (bromodomain PHD finger transcription factor)
- HIF1A (hypoxia inducible factor 1 subunit alpha)
- KRT8 (keratin 8)
- RPLP2 (ribosomal protein lateral stalk subunit P2)
- CSNK1A1 (casein kinase 1 alpha 1)
- FGA (fibrinogen alpha chain)
- MALT1 (MALT1 paracaspase)
- PHIP (PHIP subunit of CUL4-Ring ligase complex)
- PRKCSH (PRKCSH beta subunit of glucosidase II)
- CFLAR (CASP8 and FADD like apoptosis regulator)
- MKI67 (marker of proliferation Ki-67)
- CALM2 (calmodulin 2)
- TANC1 (tetratricopeptide repeat, ankyrin repeat and coiled-coil containing 1)
- RPS25 (ribosomal protein S25)
- PTCHD4 (patched domain containing 4)
- ACTR2 (actin related protein 2)
- ARFGEF2 (ARF guanine nucleotide exchange factor 2)
- TGFBI (transforming growth factor beta induced)
- SERINC1 (serine incorporator 1)
- ITGB1 (integrin subunit beta 1)

Decreased expression (100):
- IGF2 (insulin like growth factor 2)
- AKAP12 (A-kinase anchoring protein 12)
- ASPH (aspartate beta-hydroxylase)
- GBE1 (1,4-alpha-glucan branching enzyme 1)
- EHBP1 (EH domain binding protein 1)
- HIVEP2 (HIVEP zinc finger 2)
- PLOD2 (procollagen-lysine,2-oxoglutarate 5-dioxygenase 2)
- FMNL2 (formin like 2)
- GMDS (GDP-mannose 4,6-dehydratase)
- DCBLD2 (discoidin, CUB and LCCL domain containing 2)
- PLCB1 (phospholipase C beta 1)
- DTNA (dystrobrevin alpha)
- ATXN1 (ataxin 1)
- KMT2E (lysine methyltransferase 2E (inactive))
- AGAP1 (ArfGAP with GTPase domain, ankyrin repeat and PH domain 1)
- FRMD5 (FERM domain containing 5)
- MAGI2 (membrane associated guanylate kinase, WW and PDZ domain containing 2)
- DLC1 (DLC1 Rho GTPase activating protein)
- FAM13A (family with sequence similarity 13 member A)
- TBC1D22A (TBC1 domain family member 22A)
- FLNB (filamin B)
- KDM4C (lysine demethylase 4C)
- ARIH1 (ariadne RBR E3 ubiquitin protein ligase 1)
- ARHGAP21 (Rho GTPase activating protein 21)
- GRB10 (growth factor receptor bound protein 10)
- SCARB1 (scavenger receptor class B member 1)
- PDLIM5 (PDZ and LIM domain 5)
- HPCAL1 (hippocalcin like 1)
- RPS12 (ribosomal protein S12)
- ZBTB20 (zinc finger and BTB domain containing 20)
- PLIN2 (perilipin 2)
- MSI2 (musashi RNA binding protein 2)
- RABGEF1 (RAB guanine nucleotide exchange factor 1)
- RBPJ (recombination signal binding protein for immunoglobulin kappa J region)
- QKI (QKI, KH domain containing RNA binding)
- TLE4 (TLE family member 4, transcriptional corepressor)
- NAP1L1 (nucleosome assembly protein 1 like 1)
- FHIP1A (FHF complex subunit HOOK interacting protein 1A)
- WAC (WW domain containing adaptor with coiled-coil)
- CRIM1 (cysteine rich transmembrane BMP regulator 1)
- STK17A (serine/threonine kinase 17a)
- CNOT1 (CCR4-NOT transcription complex subunit 1)
- EEPD1 (endonuclease/exonuclease/phosphatase family domain containing 1)
- MAP1B (microtubule associated protein 1B)
- TAS2R14 (taste 2 receptor member 14)
- SUPT3H (SPT3 homolog, SAGA and STAGA complex component)
- FOXO3 (forkhead box O3)
- RIGI (RNA sensor RIG-I)
- HMGA1 (high mobility group AT-hook 1)
- ID2 (inhibitor of DNA binding 2)
- BTAF1 (B-TFIID TATA-box binding protein associated factor 1)
- SPIRE1 (spire type actin nucleation factor 1)
- NEDD9 (neural precursor cell expressed, developmentally down-regulated 9)
- CCNL1 (cyclin L1)
- SHANK2 (SH3 and multiple ankyrin repeat domains 2)
- NABP1 (nucleic acid binding protein 1)
- NPR2 (natriuretic peptide receptor 2)
- HSPH1 (heat shock protein family H (Hsp110) member 1)
- LPP (LIM domain containing preferred translocation partner in lipoma)
- MAPK6 (mitogen-activated protein kinase 6)
- ZSWIM6 (zinc finger SWIM-type containing 6)
- NPEPPS (aminopeptidase puromycin sensitive)
- RNF213 (ring finger protein 213)
- NEDD4L (NEDD4 like E3 ubiquitin protein ligase)
- PRKCA (protein kinase C alpha)
- DST (dystonin)
- TNS1 (tensin 1)
- MYO1B (myosin IB)
- HDAC4 (histone deacetylase 4)
- MCL1 (MCL1 apoptosis regulator, BCL2 family member)
- P4HB (prolyl 4-hydroxylase subunit beta)
- ASXL1 (ASXL transcriptional regulator 1)
- NDRG1 (N-myc downstream regulated 1)
- RASGRF2 (Ras protein specific guanine nucleotide releasing factor 2)
- INTS6 (integrator complex subunit 6)
- ATP10A (ATPase phospholipid transporting 10A (putative))
- TTC28 (tetratricopeptide repeat domain 28)
- DYRK1A (dual specificity tyrosine phosphorylation regulated kinase 1A)
- SQSTM1 (sequestosome 1)
- NUP58 (nucleoporin 58)
- SGMS1 (sphingomyelin synthase 1)
- HOMER1 (homer scaffold protein 1)
- BBX (BBX high mobility group box domain containing)
- MT2A (metallothionein 2A)
- SMURF2 (SMAD specific E3 ubiquitin protein ligase 2)
- PPP1R15A (protein phosphatase 1 regulatory subunit 15A)
- RPL23 (ribosomal protein L23)
- NFAT5 (nuclear factor of activated T cells 5)
- USP36 (ubiquitin specific peptidase 36)
- RYBP (RING1 and YY1 binding protein)
- FAM107B (family with sequence similarity 107 member B)
- VEGFA (vascular endothelial growth factor A)
- EIF4G3 (eukaryotic translation initiation factor 4 gamma 3)
- IARS1 (isoleucyl-tRNA synthetase 1)
- BNIP3L (BCL2 interacting protein 3 like)
- STAT1 (signal transducer and activator of transcription 1)
- STC2 (stanniocalcin 2)
- ZNF10 (zinc finger protein 10)
- RPL18 (ribosomal protein L18)
- IMMP2L (inner mitochondrial membrane peptidase subunit 2)
